Set: BRD-K67090705
Species: Homo sapiens
Database: Harmonizome dataset LINCS L1000 CMAP Chemical Perturbation Consensus Signatures
Set type: small molecule perturbation
Association: gene-small molecule associations by differential expression of gene following small molecule perturbation
Measurement: gene expression by L1000 assay

Increased expression (195):
HLA-B, HLA-E, SEL1L3, PTPN6, CORO1B, TADA3, ARID3B, UBXN7, DHX8, HLA-C, MLEC, DNM2, PTPN1, DTX4, NCAPD2, CTSD, EZR, GATAD2A, GNAI2, SOX2, HLA-DQA1, CD81, MAP2K2, HLA-F, TUBB3,
PPP6R1, EEF2, EIF4G1, SLC1A1, ENDOD1, HLA-A, SQSTM1, ATP1A1, RAB14, GYS1, GOLGA2, BCL7A, NDRG4, PPME1, LAMP3, SAFB, TP53BP2, RTN3, FTL, ARHGAP44, MMP15, ERCC2, COXFA4L2, CSNK2A2, NFIC,
HIP1, RELA, DHRS3, ARSD, ATP13A2, STXBP1, PRR14, NEU1, RNASET2, PCSK2, DYNC1H1, RPL18, MAP4, USP11, CLPTM1, PRSS53, CDK2AP2, CHD4, EPHB6, PEX16, MICAL1, HNRNPUL2, PITPNM1, UBE2H, SIRT6,
SLC15A3, GPRIN2, MSL2, FUZ, WHR1, TMEM259, KCNQ3, KDM2A, HNRNPL, SSBP3, TRIM28, DENND1C, HTATSF1, PAMR1, GPR107, TXNRD1, VWA5A, SCAMP2, BLTP2, DNAH7, MAPK3, SREBF2, SYP, MEN1, PRKCD,
CSF1, CCND3, HRAS, SPTBN1, ILRUN, SPOCK2, CD37, GPX4, PRKCSH, HDAC5, CDC37, BRD2, PCYOX1, LMTK2, RAB3D, THRAP3, GPC1, LIMK1, RPLP2, GH2, CNTNAP1, TAF10, CD82, HLA-DQB2, NPC1,
PPP1R10, RNASE6, ITGB7, OSBP, AHCYL2, LIMD1, STX3, TSHB, THEMIS2, TACC1, CARS1, FLOT2, BCORL1, FRMD4A, PLCD1, ARHGAP17, RHOH, SMARCD2, PLOD3, PEX6, RAB4B, VCP, COLQ, PER1, ZMIZ1,
P4HB, PYGB, POR, KCNJ14, SFTPD, HECTD3, TNFSF13, ADCY9, EPN1, SLC17A5, ST6GAL1, ASB6, TCTN2, MKNK2, RETSAT, FBXO46, CTSZ, IRF7, CD180, CTR9, TALDO1, KDELR1, CCDC85B, ITPKC, SF3B4,
HDAC6, SLC28A3, CELSR2, COPG1, TNIK, EPHA4, CIZ1, SUGP1, MAP3K5, NSMF, ENTPD7, NCOA3, PIM2, BCKDHA, RIPK4, CDK9, ANXA6, CD207, TRAK1, MAP1A

Decreased expression (338):
SNAPC5, RTCB, GINS2, TIPIN, MAGOHB, PSMA4, TRMT61B, MAGEB1, ANAPC10, RXYLT1, OGN, ATF1, MRPL46, HMG20A, CEP63, NUP37, CDH9, RRM2, DRG1, MCTS1, DTWD1, HEATR3, MRPL20, MTX2, RBFA,
NSL1, MED21, METAP1, FERRY3, BBIP1, WASHC3, PRIM1, ADH5, ELSPBP1, PSMA5, HPF1, CBX3, CMC2, THPO, RPP40, GIN1, RRP15, MCM6, H2AZ1, MYL12B, UQCRB, MGMT, NDUFA6, ECM2, FCF1,
LSM6, NDUFB2-AS1, EEF1E1, UMPS, NCK2, TRIP4, ZNF37BP, CSTF1, ODR4, CDH8, PPP2R3C, FCGR3B, ITGB1BP1, SNRPG, RFC3, TIMM9, NUP54, ZWILCH, OMD, POPDC2, SLC25A17, PAX4, ERVMER34-1, NBN, H4C1,
TMEM186, DMP1, STAMBP, GPN1, ATXN7L1, C1orf174, EIF4E, NCR1, SUCLG1, TEX30, SMYD2, KERA, PKDREJ, SNRPD1, EFCAB11, UTP11, VPS54, METTL1, CENPQ, H3C1, MTIF2, HOXA10, C1D, FARS2, C17orf75,
PIWIL1, RNASEH1, SNUPN, SLC8A1, NUP42, FAM204A, NIF3L1, PHF14, CDC73, NIT2, MRPL16, DEK, DECR1, MYEF2, COPS5, DNAJC15, TRAPPC13, KIF18B, MORF4L1, RAN, ERH, TTC31, TIMM22, CNTN1, GEMIN6,
FBXO4, STEAP1, BRCA1, CCDC91, PAK1IP1, MAN1A2, RAD51, SPOCK3, PDX1, DNAJB12, HAX1, POLE2, TIA1, TMEM268, RAD51C, PDHX, MAGEC1, FAM186A, INTS14, PSMB2, ZNF804A, CTSK, C5orf15, CRISP1, STAG1,
RFC4, AQP9, GNGT1, THYN1, STEEP1, SKIC8, GINS1, ISLR, RFPL1S, KLF5, ICE2, REXO2, GSAP, ORC5, PIGH, TIMM8A, MTNAP1, XPO4, PCCB, REV1, OPRM1, CDC45, ATP5PB, PMPCB, LRRC17,
XPA, CDH10, DNAJC8, AIMP1, ZNF613, PMS1, PSMD7, TMEM208, RAD51B, COA1, MRPL40, ERI2, BET1, FAHD2A, HEXA-AS1, RNASEH2B, LIPT1, WDR12, HADHA, CCDC90B, OR2J3, ADSL, COMMD10, SOX15, TMEM106C,
SLC35A5, CD58, MRPS33, FASTKD3, CIAO1, GABRR1, FKBP3, PAGE4, ZWINT, H4C7, NDUFB3, HSPBAP1, MMADHC, SLC35E3, PPCDC, KCNB2, COX7C, WDHD1, COQ3, CDKN2C, EIF4E2, H1-5, TEFM, KRIT1, ANAPC13,
MAGEA1, AIMP2, SRBD1, MRPS11, FAM13C, NFU1, TMEM177, DTYMK, ZBTB20, MAP4K5, DHFRP3, MORC1, MANSC1, IRX4, ITGB3BP, DKC1, RTRAF, UQCR10, CRYZ, RIT2, NSUN3, CCN6, MME, FBXO22, OLFML2B,
FASTKD2, GLT8D1, PPCS, IFNG, APIP, MRPL52, NDUFAF4, COA3, CACNA1G, NEUROD4, COQ2, LDLRAD4, FAM149B1, DNAJA3, CTAGE11P, PDS5B, ADGRE1, CCNE2, BRIX1, MELK, CKS1B, ZNF236, CCDC59, UTP25, RAB9BP1,
SLC30A10, IL26, PARPBP, AP4S1, KRABD4, SGCD, GNG10, INTS12, MAGEA12, SNAP29, RAB29, DCK, HTR2C, GSTO1, SEC23A, MYO19, ALG5, MC3R, GRM8, CHML, EXOSC8, KIF26B, MTHFS, CASP4, PYROXD1,
EXO5, MAK16, TMA16, MRPL58, DGKB, ITGAE, THAP9, PSMC3IP, ADAM2, DERA, TLL1, VRK1, RBX1, CORIN, DUS4L, ARPP19, CNTLN, MTERF3, MRPS18C, IQCH, ZBTB25, UFD1, PTH2R, TXNDC15, CHN2,
KLHL23, PTRH2, RAD54B, ADI1, FASTKD1, CDY1, MLH1, POLR3K, CHMP3, MOCS2, CEP290, MED27, STK32B
